AC-24-QG69_0.1uM
Homo sapiens, Harmonizome dataset NIBR DRUG-seq U2OS MoA Box Gene Expression Profiles

Dose=0.1uM, Myricetin, Cytochrome P450 CYP3A4 Inhibitors;Androgen Receptor Ligands;Antioxidants targeting AR, CYP3A4 (Novartis, 5281672)

Link: https://pubchem.ncbi.nlm.nih.gov/compound/5281672
Set type: drug perturbation
Association: gene-drug perturbation associations by differential expression of gene following drug perturbation
Measurement: gene expression by RNA-seq

Increased expression (23):
HSPB1, TRMT112, ELOB, LGALS1, NDUFB7, UBC, MRPL52, PFDN5, RPS15, RPL35, CDC20, RPS26, UQCR11, UBB, SNRPD2, CST3, NAA38, LAMTOR4, PHPT1, TIMP1, NDUFB11, FAU, S100A9

Decreased expression (2):
SOX17, NFKBIA
